Gene list: CPC020 PC3 6H-zafirlukast-10.0
Species: Homo sapiens
Database: Enrichr library LINCS L1000 Chem Pert
Set type: genes differentially expressed after treatment with a drug or compound
Resource: https://clue.io/

Up-regulated or higher (5):
- PTK2B (protein tyrosine kinase 2 beta)
- CORIN (corin, serine peptidase)
- SMNDC1 (survival motor neuron domain containing 1)
- HOMER2 (homer scaffold protein 2)
- TIMM9 (translocase of inner mitochondrial membrane 9)

Down-regulated or lower (13):
COCH, PLSCR2, CRYZ, SLC29A1, GOLGB1, TFDP1, SLC25A16, GRB10, C11orf71, CENPS, BEND5, PRCP, SLC38A6
